# Up-regulated Genes In Hippocampus Of N171-82Q Mice GSE107613

Organism: Mus musculus
Source: Enrichr library HDSigDB Mouse 2021
Set type: gene signatures collected for Huntington's disease research
Resource: https://www.hdinhd.org/

Genes (10):
- Sema3a (sema domain, immunoglobulin domain (Ig), short basic domain, secreted, (semaphorin) 3A)
- Nts (neurotensin)
- Bbx (bobby sox HMG box containing)
- Cdhr1 (cadherin-related family member 1)
- Rxrg (retinoid X receptor gamma)
- Scn9a (sodium channel, voltage-gated, type IX, alpha)
- Rgs13 (regulator of G-protein signaling 13)
- Shmt2 (serine hydroxymethyltransferase 2 (mitochondrial))
- Ucma (upper zone of growth plate and cartilage matrix associated)
- Prnp (prion protein)

Study: GSE107613
